Organism: Homo sapiens
Source: Harmonizome dataset Sci-Plex Drug Perturbation Signatures
Set type: drug perturbation
Association: gene-drug perturbation associations by differential expression of gene following drug perturbation
Measurement: gene expression by RNA-seq

Increased expression (500):
SCD, GAPDH, TANC2, DSPP, LOC112694756, ENO1, APBB2, KRT19, PABPC1, PKM, INPP4B, CSDE1, THSD4, DTNA, TTC3, AGAP1, POTEF, SDK1, AK1, CYP1B1, RPL13A, TPI1, RPL15, DAAM1, SET,
KMT2C, LDHA, PTPRK, HSPB1, USP32, ANKRD17, H3-3B, TRIM37, SOX4, SQLE, MRPL13, RPLP0, EEF2, EIF2AK2, STAT1, FDPS, TMSB10, RPL8, ACTG1, RPS8, SMARCC1, CALM1, PTMA, IGF1R, LRRC58,
DSCAM, ERC2, CUX1, BRD4, HSPD1, NRIP1, RPS2, COL4A5, MLPH, RPL7A, SMYD3, MALRD1, SMARCA4, CCSER1, SQSTM1, VAPB, S100A11, SREBF2, USP48, EIF3A, SERINC5, IFI27, GNPDA1, BRWD1, FUT8,
KRT80, RPS23, RALGAPA2, HSP90AB1, RUNX1, ADAR, TMEM164, HMGN1, SPTSSB, NEDD9, MYO9A, NRP1, NAV1, MED13L, CMYA5, SFXN1, FOXO3, RPS6, KCNK6, RPS17, HDLBP, ISG15, SPIRE1, MUSK, HEATR6,
RABGAP1, HNRNPC, HIF1A, SYTL2, P4HA1, GREB1, RPS16, RPS7, RAB7A, ARTN, AREG, RPS27, ENOSF1, ZFP36L1, BPTF, ANXA2, KPNB1, AMZ1, PIK3R1, STRBP, MACROD2, XIAP, GNB1, CCND1, FGF13,
RPS21, TRIO, LGALS3, COX4I1, PGK1, GIPC1, BMP7, HMGCS1, PFKP, TFRC, PARP14, RTN4, PTPN1, ERBB4, GNAS, CEMIP2, RSL24D1, TMEM120B, HSP90AA1, NPM1, DST, RBM3, MACC1, YWHAB, SERBP1,
SLC4A7, RPL5, HNRNPK, TRPS1, REST, VCP, KLF6, SUMF1, PIP4K2A, DYNC1H1, HSPA9, IGSF1, CALM2, KIF21A, SP100, BNIP3, ARIH1, CDYL2, SAMD1, PKN2, ORAI2, LTBP1, EPHA4, TRIM25, CBX3,
CLTC, CTNND2, NUFIP2, EIF2AK1, SMG1, NRCAM, EYA2, RPL34, GULP1, LARP1, COPE, IER3, MYO1B, MYH14, RASGRP1, SYNCRIP, RPL14, LARP4B, SYT1, NBEAL1, UGGT2, ARLN, WWP1, ANKRD12, RRBP1,
MYL6, FHIT, RPL3, ARFGEF3, QPRT, TFAP2A, RPL12, ULK1, TASOR2, DICER1, CAMSAP2, FAM174B, RACK1, BBX, ZNHIT1, RPL10A, ATP11C, SPRED2, BTBD7, RPL11, REV3L, IDE, PRR14L, ARHGAP12, EPS15L1,
TET3, INSIG1, RPS9, IMMP2L, BLTP2, S100A10, THOC2, RLF, SCMH1, PDPK1, SPPL3, FTL, TRAP1, COX6C, OTUD4, GFPT1, PCNT, DAZAP1, PSMD6, SLC25A24, SRGAP1, ZFR, RBPJ, ARL8B, SINHCAF,
NIN, RPSA, AFDN, DLG1, EEF1A1, IGF2R, PROC, RPS13, MAPKAP1, KLHL24, IMPDH2, CNNM2, PRXL2A, POU2F1, SFTPA2, CPA6, RPS5, UBE2E1, SEC31A, ELOVL6, SPATS2L, HERC1, HDGFL3, SLC6A4, KYNU,
EGR1, RAD23B, EIF3B, YEATS2, CMIP, GRAMD1A, ANKRD50, TRIM56, SECISBP2, CHD4, HNRNPUL1, EIF4G1, TLN2, MAZ, EEF1D, YWHAG, ABCC1, BCL2, PRMT1, RNF43, ZFP36L2, RIGI, CBX5, MBTD1, LDLR,
SSR1, LNX2, MPV17, IQGAP1, CDK4, TNRC6A, ATOSA, HS6ST3, KHDRBS1, NKTR, POLR3A, ACER3, INO80D, SRRM2, ZNF638, NME1, MYO1D, PCNX4, TUBA1A, NAA15, RPL23A, UTRN, MBD4, PRKDC, MAP3K14,
UBR5, PTP4A2, SPTBN1, RPL4, TBK1, ARL15, HERC4, DOCK5, SLC29A2, NRAS, CHCHD2, BDP1, LCOR, COA1, RPS19, SPECC1, NPC2, IREB2, GDI2, MCM4, LRIF1, PUS7, CAMK2G, FMNL2, KLHL22,
TSTD1, NUCKS1, SLC15A4, GCLC, NUP62, ZNF292, SRBD1, RNASE1, N4BP3, ANP32B, GNG12, MPZ, NINL, DDX3X, GOT2, SSH1, BRD3, SRPK2, USP54, DDIT4, FBRSL1, PHGDH, PALB2, ESYT2, NOL8,
AXIN1, MAP7, SETX, SMIM14, RPL30, GAB2, ILF3, CDYL, COP1, RBBP6, THRAP3, ACTR2, L2HGDH, MREG, SCAF11, FKBP8, SNX9, TAOK1, ZHX1, AHCYL2, RNF223, TCEAL4, IRF2BP2, SYT12, ZNF24,
BMS1, PCSK6, TRNT1, EIF2AK3, NXNL2, RPL27A, NFKBIA, ANKS1B, EIF4B, FOXO1, LAMTOR1, SGCG, ABCC5, RNF103-CHMP3, OSBPL2, RPS20, SUPT16H, KIDINS220, NAV2, ZSWIM5, C14orf132, MIPOL1, SNRPD3, GRINA, PRKCE,
DCAF5, NAA25, MARK3, EGLN1, MPG, SORCS1, PPP1CC, GOLGA3, NOL11, HELZ2, NSD3, ATP5MJ, KBTBD2, KNOP1, COMMD10, VPS36, MLXIP, SNX5, OGDH, TPM4, ZNF714, MBD5, CALCR, ATP1B1, DTD1,
MAPT, EIF3I, SUGP1, ATP5F1E, INSR, AK4, ARID3A, MROH1, MESD, SLC7A5, MAP3K2, CHML, ZC3H15, KLHL5, JPT1, MTDH, INF2, RPS24, MVD, MAP3K20, EPS8, NFKB1, EIF4E2, HDGF, SLC19A1,
TBC1D1, HERC6, FEM1B, ZC3H4, COBLL1, MTR, CKAP4, SENP5, ELF3, TBL1X, STC1, SNU13, C19orf53, TKT, SETD2, RPL37A, BRK1, ARPC2, BNIP3L, SFXN2, FAM20B, PLOD3, EPS15, MCM9, PRPF38B

Decreased expression (500):
SLC39A6, KRT8, WWOX, FZR1, ESR1, GFRA1, BRIP1, NCOA3, AGR2, VMP1, APPBP2, TUBD1, CNKSR3, SEMA3C, PPDPF, TMEM64, BSG, JARID2, IGFBP5, SULF2, XBP1, GPRC5A, KRT18, LARGE1, RPS6KB1,
GSE1, RPRD2, PRR11, TOM1L2, KAT6B, MAST4, SCUBE2, TMCC1, ELOF1, ELP2, ELAPOR1, MKI67, TNRC18, EMP2, EVL, GLG1, CCNI, CALR, EXOC6B, LRP1B, TPX2, SIDT1, LRBA, GRHL2, PREX1,
SLC24A3, THRB, XPR1, TLK2, SIPA1L3, TOP1, ADAMTS19, GPC6, LMBR1, CA12, GATA3, LY6E, TMBIM6, RTN3, FOXP1, TFF1, TTC28, ZNRF1, STK24, LGALS3BP, N4BP2L2, CACNG4, STRN3, SEPTIN9, CST3,
MSI2, SERPINA3, FLNB, ACSL3, HMCN1, POLK, SIPA1L1, PBX3, NPAS3, BASP1, MTCL2, NOS1AP, APOD, CLDN3, SLC1A5, PCDH7, YLPM1, SASH1, PPIB, TMED10, PTPRG, LCORL, PARD6B, SF3B3, ASPM,
P4HB, ZNRF3, DCDC2, BMPR2, NRBP1, HS3ST3A1, PCLO, ZDHHC20, NCOA2, CLPTM1, CELSR2, JMJD1C, ATAD2, DHDDS, ABL2, ZMYM2, GNA12, BICRAL, GALNT6, SYNGR2, FAM234A, MAP4K3, LRP10, TAPBP, VPS13B,
CD9, PPM1D, RHPN2, C1orf21, SMURF2, UBE2H, SLC25A29, TFDP2, EMC3, COX6A1, CENPF, TRIM33, FANCI, NT5C3A, CAPZB, ZER1, SACK1B, SYAP1, CCDC170, XXYLT1, SYNE2, FLNA, TUBA1B, PFN1, VSIG10,
XPO1, H1-10, NSD2, NCAPD2, TUBB, ADNP, CHD8, DLG5, PPIP5K2, BCAS3, RPL28, MAP2K5, APOLD1, ZNF609, COXFA4, UVRAG, KDM3B, CD151, TMEM178B, ESRP1, ABHD2, NIPBL, ATP8B1, ITPR2, MZT2B,
SYTL4, ARSG, SHANK2, HSPA5, FAM193B, LAPTM4A, GIGYF2, RAD9A, RPL39, NT5C2, TOB1, NCOA1, HERC2, CLASP1, GNGT1, UBR2, MMS19, MBTPS1, RAD51C, TUBB4B, RMND1, ATF7IP2, HIVEP3, ASH1L, FERMT2,
SMG6, NTN1, SEPTIN7, HDAC8, MAP3K1, NRG3, BMPR1A, NCOR1, PAN3, ITM2B, EIF4G3, TANC1, DNAJC1, WDR26, RPS29, PUM1, ADGRG6, CTNNB1, ABHD12, CELSR1, CAMKMT, SGMS1, SKA2, FAM222B, KPNA2,
PDS5A, ARMC9, CYBA, RSRC1, CBL, RGS3, VPS72, HECTD4, POLR1A, CTSD, UGGT1, ZMIZ1, IST1, PRC1, RERE, MRPS34, CTBP2, TRA2A, ARHGAP11B, MYADM, FKBP4, PPM1E, PRPF40A, GPR137, TRAPPC6B,
SYNGAP1, DOCK1, CYRIB, ITGB4, GOLPH3L, BCL2L1, PLEC, TRAPPC12, BBLN, PDIA6, BLVRB, CPEB3, PCNX1, IL17RA, IQANK1, ATP2A3, NEBL, ATP6AP1, GALC, HP1BP3, ADARB1, PTPRF, EPCAM, LURAP1L, ATRAID,
DEGS2, SLC7A2, PIEZO1, TCF7L2, ARPP19, MPP2, NVL, FAF2, APLP2, SORT1, FBXO11, CLIC4, COX8A, ZNF821, POLR2A, LIMK2, SRP54, RALGAPA1, TBC1D9B, SOS2, MTSS1, ATP6AP2, PTBP2, NUP98, PHLPP2,
ANO10, ARHGAP24, SNW1, GALNT3, THEM6, TGOLN2, NR6A1, OS9, PNKD, PRRC2B, TXN2, ZNF148, TOR1AIP1, KIF4A, GATAD2A, KANSL1, PHB2, STK10, NPLOC4, PRKD2, CAPNS1, YAP1, MPHOSPH9, EFCAB14, TMEM205,
LRRFIP2, PDS5B, CLNS1A, AURKAIP1, PICALM, NAALADL2, TRAPPC9, DGCR2, CMC2, VDAC2, TMX1, HIP1, HELZ, SECISBP2L, ESYT1, GSN, SH3BP5, RHBDD2, CCNF, EAPP, PDE7A, RGS17, WDR37, TUFM, PPP1R13B,
ODF2, XRCC6, SH3BGRL, PPP2R5E, LITAF, PPP4R3A, MGRN1, DHTKD1, COG5, UBE2L3, NUCB1, GOLGA1, KLHL28, VASP, CPLANE1, RAD51B, KNL1, LAMP2, DIAPH1, UBE2B, PCMT1, PPP1R21, LNX1, LRPAP1, PDZRN3,
WDR33, CKAP5, COPA, LIN52, MACF1, MARCHF6, NIBAN2, KIAA1671, PHACTR4, R3HDM1, FANCD2, GPSM2, GDE1, SIRT1, RPL27, DCAF10, PLK2, SIK3, PUM2, JAK1, PI4KB, KIF13A, KIF20B, GNPTAB, LAMA5,
PITPNA, FIS1, SKP1, PIKFYVE, DECR1, MAP2K3, MED12L, SRSF4, IFNAR1, RTN4RL1, SCYL2, TSC22D1, SCAP, FAF1, FOXK1, RFWD3, UNC45A, STAT3, NR3C1, CMTM6, GTF3C1, EP400, PTK2, PRICKLE2, VPS13D,
OSTF1, ACTR3B, TIAM2, EDRF1, NDUFA13, RPL31, DAG1, FN1, WWC3, SLC38A10, SUMF2, CMTM8, BTRC, NINJ1, VAV2, CCDC47, KIF14, TRIP12, PPP6R2, GTF2IRD1, LETMD1, ANKRD13D, GNA14, PDE8A, SULT2B1,
HNRNPR, CDH18, ANKS1A, LRIG1, ITFG1, HACD2, MYLIP, TPM3, RANBP9, G3BP1, NDUFC2, RPL38, YY1, DHX8, ACTN1, ZDHHC12, TTLL10, MIS18BP1, ATXN7L1, TAF3, SPTBN2, GPATCH2L, ATXN1, MARCHF5, DKK1,
RAB11FIP1, FCHO2, SAR1B, NIPAL3, G6PC3, NHSL1, PTTG1IP, DENND1B, NRDC, DERL1, RASAL2, TUG1, MTMR3, FBP1, MAML3, ADIPOR2, DLGAP5, MRPS11, FCHSD2, TEX14, CRIM1, FBXL18, CD58, N4BP2, ABCA2

Gene list: MCF7_Obatoclax Mesylate_1µM_24h
Obatoclax Mesylate 1µM perturbation in MCF7 cell line at 24h timepoint (Sci-Plex)
